Organism: Homo sapiens
Source: Harmonizome dataset Tahoe Therapeutics Tahoe 100M Perturbation Atlas
Set type: drug perturbation
Association: gene-drug perturbation associations by differential expression of gene following drug perturbation
Measurement: gene expression by RNA-seq

Increased expression (100):
- NTM (neurotrimin)
- PCLO (piccolo presynaptic cytomatrix protein)
- CALR (calreticulin)
- SAMD4A (sterile alpha motif domain containing 4A)
- RALGAPA1 (Ral GTPase activating protein catalytic subunit alpha 1)
- DST (dystonin)
- SUPT5H (SPT5 homolog, DSIF elongation factor subunit)
- SRRM2 (serine/arginine repetitive matrix 2)
- SCD (stearoyl-CoA desaturase)
- SEMA3C (semaphorin 3C)
- EEF2 (eukaryotic translation elongation factor 2)
- DOCK5 (dedicator of cytokinesis 5)
- MACF1 (microtubule actin crosslinking factor 1)
- COL3A1 (collagen type III alpha 1 chain)
- MYH9 (myosin heavy chain 9)
- ANKRD12 (ankyrin repeat domain 12)
- GNPDA1 (glucosamine-6-phosphate deaminase 1)
- NEBL (nebulette)
- SPTBN1 (spectrin beta, non-erythrocytic 1)
- PARD3B (par-3 family cell polarity regulator beta)
- DSCAM (DS cell adhesion molecule)
- HIVEP2 (HIVEP zinc finger 2)
- RBMS3 (RNA binding motif single stranded interacting protein 3)
- PCDH18 (protocadherin 18)
- CDH10 (cadherin 10)
- TTC28 (tetratricopeptide repeat domain 28)
- SFTPA2 (surfactant protein A2)
- TMSB4X (thymosin beta 4 X-linked)
- FOXP2 (forkhead box P2)
- GSE1 (Gse1 coiled-coil protein)
- HMGCS1 (3-hydroxy-3-methylglutaryl-CoA synthase 1)
- GAPDH (glyceraldehyde-3-phosphate dehydrogenase)
- P4HB (prolyl 4-hydroxylase subunit beta)
- HCN1 (hyperpolarization activated cyclic nucleotide gated potassium channel 1)
- GALNTL6 (polypeptide N-acetylgalactosaminyltransferase like 6)
- TMED9 (transmembrane p24 trafficking protein 9)
- VEGFA (vascular endothelial growth factor A)
- RERE (arginine-glutamic acid dipeptide repeats)
- HECTD4 (HECT domain E3 ubiquitin protein ligase 4)
- EIF4G3 (eukaryotic translation initiation factor 4 gamma 3)
- ASAP1 (ArfGAP with SH3 domain, ankyrin repeat and PH domain 1)
- MED12L (mediator complex subunit 12L)
- ARID1A (AT-rich interaction domain 1A)
- POLR2A (RNA polymerase II subunit A)
- NOTCH2 (notch receptor 2)
- TENM3 (teneurin transmembrane protein 3)
- SF3A1 (splicing factor 3a subunit 1)
- CCN2 (cellular communication network factor 2)
- EEF1G (eukaryotic translation elongation factor 1 gamma)
- CLSTN1 (calsyntenin 1)
- MEIS2 (Meis homeobox 2)
- LAMC1 (laminin subunit gamma 1)
- SNRNP200 (small nuclear ribonucleoprotein U5 subunit 200)
- FOXN3 (forkhead box N3)
- WSB1 (WD repeat and SOCS box containing 1)
- PLD3 (phospholipase D family member 3)
- NPAS3 (neuronal PAS domain protein 3)
- STMN1 (stathmin 1)
- SMYD3 (SET and MYND domain containing 3)
- DOCK1 (dedicator of cytokinesis 1)
- HERC4 (HECT and RLD domain containing E3 ubiquitin protein ligase 4)
- B2M (beta-2-microglobulin)
- RPL7A (ribosomal protein L7a)
- OSBPL10 (oxysterol binding protein like 10)
- PHF3 (PHD finger protein 3)
- PDIA4 (protein disulfide isomerase family A member 4)
- NCOR2 (nuclear receptor corepressor 2)
- TAF15 (TATA-box binding protein associated factor 15)
- ACTG1 (actin gamma 1)
- EIF4H (eukaryotic translation initiation factor 4H)
- TRPM7 (transient receptor potential cation channel subfamily M member 7)
- RPL3 (ribosomal protein L3)
- SIPA1L1 (signal induced proliferation associated 1 like 1)
- PTMA (prothymosin alpha)
- CCNYL1 (cyclin Y like 1)
- FAM168A (family with sequence similarity 168 member A)
- INTS6 (integrator complex subunit 6)
- ARHGEF11 (Rho guanine nucleotide exchange factor 11)
- GFPT1 (glutamine--fructose-6-phosphate transaminase 1)
- SVIL (supervillin)
- MGA (MAX dimerization protein MGA)
- ECT2 (epithelial cell transforming 2)
- ANKRD11 (ankyrin repeat domain 11)
- FOXK1 (forkhead box K1)
- HECTD1 (HECT domain E3 ubiquitin protein ligase 1)
- PRKAG2 (protein kinase AMP-activated non-catalytic subunit gamma 2)
- YWHAZ (tyrosine 3-monooxygenase/tryptophan 5-monooxygenase activation protein zeta)
- UACA (uveal autoantigen with coiled-coil domains and ankyrin repeats)
- EXOC6B (exocyst complex component 6B)
- ZC3HAV1 (zinc finger CCCH-type containing, antiviral 1)
- ALKBH5 (alkB homolog 5, RNA demethylase)
- MEF2A (myocyte enhancer factor 2A)
- MSH2 (mutS homolog 2)
- ZNF516 (zinc finger protein 516)
- SCFD1 (sec1 family domain containing 1)
- HNRNPUL1 (heterogeneous nuclear ribonucleoprotein U like 1)
- CSNK1D (casein kinase 1 delta)
- HNRNPUL2 (heterogeneous nuclear ribonucleoprotein U like 2)
- PRAG1 (PEAK1 related, kinase-activating pseudokinase 1)
- TMSB10 (thymosin beta 10)

Decreased expression (100):
HSPA5, GPC3, PGAP1, ZNF292, COL11A1, TSC22D2, BACH2, CTNNA3, VIM, PPP1R12A, QKI, YES1, SLC5A3, ERBB4, ARID2, LRRC4C, HSPD1, RBM39, MRPS30, NCAM2, ROBO1, PHIP, MARCHF6, USP3, SEMA3A,
MAP3K2, RPS16, VGLL3, MAP1LC3B, TAF1D, EPB41L2, LDHA, ZEB2, ERO1A, UBE2D3, ADGRL2, ARHGAP21, UBE2K, CALM2, RPS27A, PICALM, PFN1, LHFPL6, SHROOM3, PDIA3, UBE2G1, VAPA, HSP90B1, NR6A1, MYL12B,
HMGB1, CBX3, CDC73, CSE1L, ZC3H15, RHEB, IARS1, PARD3, PNISR, DYRK1A, ITGAV, DNAJC1, ITGB1, TCEA1, HBP1, LRRN3, RPL7, SEC63, MAP4, DNAJC3, ZNF644, USP14, MKLN1, SLC44A5, PTPN12,
AZIN1, RPS2, MB21D2, CHD1, NOP58, SFRP4, PPP2CA, RPS6, USP25, ATP5F1B, NAA15, SERBP1, MTF2, FUBP1, PPP4R1, ARIH1, DOCK7, OLA1, CSDE1, CALCR, BMPR1A, REV3L, NAMPT, RFX7, IL1RAPL1

Set: Cepharanthine_NCI-H661
Cepharanthine perturbation in NCI-H661 cell line (Tahoe Therapeutics)
